# Dapagliflozin ((2S)-1,2-propanediol, hydrate)_SW 1088

Organism: Homo sapiens
Source: Harmonizome dataset Tahoe Therapeutics Tahoe 100M Perturbation Atlas
Set type: drug perturbation
Association: gene-drug perturbation associations by differential expression of gene following drug perturbation
Measurement: gene expression by RNA-seq

Dapagliflozin ((2S)-1,2-propanediol, hydrate) perturbation in SW 1088 cell line (Tahoe Therapeutics)

Increased expression (100):
- PDE4D (phosphodiesterase 4D)
- COL6A3 (collagen type VI alpha 3 chain)
- NAMPT (nicotinamide phosphoribosyltransferase)
- TRIO (trio Rho guanine nucleotide exchange factor)
- CXCL8 (C-X-C motif chemokine ligand 8)
- LOXL2 (lysyl oxidase like 2)
- ANLN (anillin, actin binding protein)
- FAM13A (family with sequence similarity 13 member A)
- MACF1 (microtubule actin crosslinking factor 1)
- COL5A1 (collagen type V alpha 1 chain)
- EFNA5 (ephrin A5)
- HUWE1 (HECT, UBA and WWE domain containing E3 ubiquitin protein ligase 1)
- B2M (beta-2-microglobulin)
- MYH9 (myosin heavy chain 9)
- SMAD3 (SMAD family member 3)
- PCBP2 (poly(rC) binding protein 2)
- HSP90B1 (heat shock protein 90 beta family member 1)
- KANSL1 (KAT8 regulatory NSL complex subunit 1)
- STC1 (stanniocalcin 1)
- ATP13A3 (ATPase 13A3)
- ELL2 (elongation factor for RNA polymerase II 2)
- HOOK2 (hook microtubule tethering protein 2)
- THRAP3 (thyroid hormone receptor associated protein 3)
- TOP2A (DNA topoisomerase II alpha)
- FTH1 (ferritin heavy chain 1)
- HNRNPU (heterogeneous nuclear ribonucleoprotein U)
- NEDD4L (NEDD4 like E3 ubiquitin protein ligase)
- GSE1 (Gse1 coiled-coil protein)
- ENO1 (enolase 1)
- HLA-A (major histocompatibility complex, class I, A)
- HIF1A (hypoxia inducible factor 1 subunit alpha)
- PSD3 (pleckstrin and Sec7 domain containing 3)
- ITGA2 (integrin subunit alpha 2)
- EEF2 (eukaryotic translation elongation factor 2)
- MSN (moesin)
- PTPN12 (protein tyrosine phosphatase non-receptor type 12)
- MYO10 (myosin X)
- CENPF (centromere protein F)
- PTBP2 (polypyrimidine tract binding protein 2)
- TAF15 (TATA-box binding protein associated factor 15)
- ANXA2 (annexin A2)
- SPTBN1 (spectrin beta, non-erythrocytic 1)
- ARID2 (AT-rich interaction domain 2)
- HIPK2 (homeodomain interacting protein kinase 2)
- SMYD3 (SET and MYND domain containing 3)
- RAPH1 (Ras association (RalGDS/AF-6) and pleckstrin homology domains 1)
- HNRNPA2B1 (heterogeneous nuclear ribonucleoprotein A2/B1)
- SNX13 (sorting nexin 13)
- CUL4B (cullin 4B)
- RPS3 (ribosomal protein S3)
- VPS13B (vacuolar protein sorting 13 homolog B)
- TBC1D8 (TBC1 domain family member 8)
- USP47 (ubiquitin specific peptidase 47)
- NEK7 (NIMA related kinase 7)
- COPA (coat protein complex I subunit alpha)
- STK10 (serine/threonine kinase 10)
- SKP1 (S-phase kinase associated protein 1)
- ANKRD11 (ankyrin repeat domain 11)
- HSPD1 (heat shock protein family D (Hsp60) member 1)
- ZNF395 (zinc finger protein 395)
- KDM3A (lysine demethylase 3A)
- ARRDC3 (arrestin domain containing 3)
- ADAM17 (ADAM metallopeptidase domain 17)
- PGM3 (phosphoglucomutase 3)
- SLC35F5 (solute carrier family 35 member F5)
- EPAS1 (endothelial PAS domain protein 1)
- SET (SET nuclear proto-oncogene)
- TXNIP (thioredoxin interacting protein)
- NPM1 (nucleophosmin 1)
- CNBP (CCHC-type zinc finger nucleic acid binding protein)
- COL4A1 (collagen type IV alpha 1 chain)
- COPB1 (coat protein complex I subunit beta 1)
- PGK1 (phosphoglycerate kinase 1)
- ZC3HAV1 (zinc finger CCCH-type containing, antiviral 1)
- CDH11 (cadherin 11)
- PDCD6IP (programmed cell death 6 interacting protein)
- ADNP (activity dependent neuroprotector homeobox)
- TPX2 (TPX2 microtubule nucleation factor)
- SEPTIN9 (septin 9)
- CORO1C (coronin 1C)
- ABLIM3 (actin binding LIM protein family member 3)
- CTNND1 (catenin delta 1)
- LONP2 (lon peptidase 2, peroxisomal)
- GYS1 (glycogen synthase 1)
- PDXDC1 (pyridoxal dependent decarboxylase domain containing 1)
- LRP12 (LDL receptor related protein 12)
- PTMA (prothymosin alpha)
- KMT2E (lysine methyltransferase 2E (inactive))
- EGFR (epidermal growth factor receptor)
- MMAB (metabolism of cobalamin associated B)
- STK24 (serine/threonine kinase 24)
- MED13L (mediator complex subunit 13L)
- ITGB1 (integrin subunit beta 1)
- PRKCSH (PRKCSH beta subunit of glucosidase II)
- HELZ (helicase with zinc finger)
- YEATS2 (YEATS domain containing 2)
- PTPN14 (protein tyrosine phosphatase non-receptor type 14)
- NUFIP2 (nuclear FMR1 interacting protein 2)
- RBM15 (RNA binding motif protein 15)
- SLC7A2 (solute carrier family 7 member 2)

Decreased expression (100):
IGFBP3, TMSB10, GAPDH, CALD1, MARCKS, TIMP3, RPS6, VIM, ACTG1, ZSWIM6, TNS3, RTN4, NABP1, CD44, FUS, LGALS1, DST, NRXN3, HIP1, FRMD6, PABPC1, NFAT5, IMMP2L, VEGFC, PRKCA,
POTEF, PLOD1, PNRC1, NR3C1, AKAP12, PLOD2, ANKRD17, CRIM1, TMEM158, INTS6, SPATS2, TRIP12, HDAC9, PRRC1, TAOK1, TPT1, ITGA5, ABCA1, CDK6, FNDC3A, SPAG9, HIVEP2, TTC3, MYLK, RASAL2,
VDAC1, SEC31A, ITGAV, ZNF292, ADAM9, MAP3K20, AKT3, BABAM2, CALM1, CSDE1, TPM1, JAK1, SPARC, SRSF11, FBN1, PALLD, LRRFIP2, RPS12, ANXA1, UBE2D3, LUC7L3, SLC8A1, FAM3C, RPLP0, RRBP1,
TGFB1, G3BP1, DCBLD2, GFPT1, TRIM56, TENM3, P4HA2, THY1, TPM4, CCDC14, TAF1D, PDLIM5, SERPINE2, TTC17, NFKBIA, SPIDR, RAB2A, RAI14, TRA2A, EHD2, SEC22A, RPL11, JPH2, SRPK2, NRIP1
